# CPD003 MCF7 24H-flubendazole-10.0

Organism: Homo sapiens
Source: Enrichr library LINCS L1000 Chem Pert
Set type: genes differentially expressed after treatment with a drug or compound
Resource: https://clue.io/

Up-regulated or higher (66):
AAK1, ACAA2, ACSBG1, ACSL5, ADAM17, ALDH4A1, ALG12, ALX3, ANG, ANKRA2, ARG2, ASAP3, ASB9, ATP2B1, BAHCC1, BCLAF1, BCR, BHLHE40, BLCAP, C1orf35, CACNA2D2, CAPN10, CARMIL1, CDC27, CDC40,
CDK6, CDKN2D, CENPS, CEP104, CHRNA4, CLDN7, COPZ1, CORIN, CPNE6, CREBL2, CRNN, CTRB2, CUL9, DAPK1, DDX31, EDEM3, FAM149B1, FAM153A, FBXL14, GCAT, GPRASP3, GRID2, GRM2, GYG2, INTS3,
KNL1, MBNL1, NRG1, OXCT1, PIGB, POLE2, PROM1, TAFAZZIN, TFDP1, TGFB2, VWA7, ZNF512B, ZSCAN12, ZSCAN16, ZYX, ZZEF1

Down-regulated or lower (46):
- ABCA4 (ATP binding cassette subfamily A member 4)
- ACTL7A (actin like 7A)
- ADAMTS7 (ADAM metallopeptidase with thrombospondin type 1 motif 7)
- ADRB2 (adrenoceptor beta 2)
- AGO1 (argonaute RISC component 1)
- ALDH3B1 (aldehyde dehydrogenase 3 family member B1)
- ALDOC (aldolase, fructose-bisphosphate C)
- ALG8 (ALG8 alpha-1,3-glucosyltransferase)
- ANK1 (ankyrin 1)
- ARL1 (ARF like GTPase 1)
- CALCRL (calcitonin receptor like receptor)
- CD3G (CD3 gamma subunit of T-cell receptor complex)
- CDKN1A (cyclin dependent kinase inhibitor 1A)
- CLTC (clathrin heavy chain)
- CNOT4 (CCR4-NOT transcription complex subunit 4)
- COA1 (cytochrome c oxidase assembly factor 1)
- DHX9 (DExH-box helicase 9)
- DNAH17 (dynein axonemal heavy chain 17)
- DNAJA2 (DnaJ heat shock protein family (Hsp40) member A2)
- DUSP3 (dual specificity phosphatase 3)
- GINS3 (GINS complex subunit 3)
- HSPH1 (heat shock protein family H (Hsp110) member 1)
- IMPDH1 (inosine monophosphate dehydrogenase 1)
- IPO13 (importin 13)
- ITGA8 (integrin subunit alpha 8)
- ITIH4 (inter-alpha-trypsin inhibitor heavy chain 4)
- KIF14 (kinesin family member 14)
- LSR (lipolysis stimulated lipoprotein receptor)
- MAPRE3 (microtubule associated protein RP/EB family member 3)
- MELK (maternal embryonic leucine zipper kinase)
- MLLT11 (MLLT11 transcription factor 7 cofactor)
- MNAT1 (MNAT1 component of CDK activating kinase)
- MYL9 (myosin light chain 9)
- P4HA2 (prolyl 4-hydroxylase subunit alpha 2)
- PDGFRL (platelet derived growth factor receptor like)
- PRDX3 (peroxiredoxin 3)
- PTMA (prothymosin alpha)
- RTN3 (reticulon 3)
- SIGLEC8 (sialic acid binding Ig like lectin 8)
- SOX11 (SRY-box transcription factor 11)
- SPICE1 (spindle and centriole associated protein 1)
- STK17A (serine/threonine kinase 17a)
- SYPL1 (synaptophysin like 1)
- TLE1 (TLE family member 1, transcriptional corepressor)
- TOPBP1 (DNA topoisomerase II binding protein 1)
- WIPF2 (WAS/WASL interacting protein family member 2)
